Organism: Homo sapiens
Source: Enrichr library RNAseq Automatic GEO Signatures Human
Set type: genes differentially expressed between conditions of a GEO RNA-seq study

Up-regulated or higher (250):
DEPP1 RHBDL3 PSMD9 DENND4A TIAM2 TRIB2 BTG1 AHDC1 LRFN1 GRK5 ZBTB47 TLNRD1 CHD7 NPR2 MMP14 ZHX3 IGSF3 MARCKS SLAIN1 DLL3 RELN SPOCK2 NEFH STARD13 SRRM4
KLHL4 CERCAM CCNY CDC42EP4 RBP1 NGFR KCNK3 ZNF362 CLCN5 CHD3 CDH15 NIN PPP1R14A ARHGEF25 HPCA DNM1P47 CDK17 BTG2 CIB2 ROR2 SIPA1L2 SESN3 FAM184A TENM4 TSPAN11
KIF19 HCN4 SEMA6B DKK3 CCDC50 STAM WIPF1 IMPDH1 CELF2 MSI1 HS6ST1 NNAT ARID1B TMSB15A NFASC AMOT NAPG GMIP OBI1 FEZF1 ATG9A PROX1 FLG AKAP12 SLC22A23
ST3GAL2 PCBP4 KIAA1614 MAP1A SLC44A3 HES6 ST3GAL6 LIPE ZMAT4 KLF13 CEP104 DBN1 LRRIQ1 CHRNA3 INKA2 GIT2 ELFN1 GRAMD4 ZBTB18 SLC6A15 CAMK4 FANCE INPP1 LRRC4 OLFM1
SLC24A3 NAA38 TBPL1 AP5M1 CBFA2T3 TMEM164 BAZ1A IGDCC4 PLD3 ESRRG PRAME EPHB2 DHRS7 PLXNA1 RCOR2 LOXL1 SORBS1 ASTN2 FAM171A1 FARP1 CLTB INSM1 NBPF9 TMEM120B AGAP3
POU2F2 RSRC1 MTUS2 USP47 BICD2 SUFU ACAP3 GPRIN1 SMTNL2 PCDHGB7 KSR1 ZNF518B LBH LURAP1L RAB30 FLRT2 KDM4B RNF24 GAS1 AC007325.4 ACBD5 ZBTB33 NEUROG3 OSBPL5 SH3BP5
SNPH ADGRG1 TACC2 PRADC1 MYO18A RASSF4 PPT2 TIGD2 LPGAT1 PAK3 UBE2E3 PLCB1 CDHR3 BAIAP2 SUSD6 MBP INPP4B FABP3 PI4KAP2 MPRIP NDST1 SCHIP1 TAPT1 RASD1 TSHZ1
PKDCC NPPC ZEB2 SLC9A9 ZNF516 MDGA1 EYA2 TMCC2 CITED1 CDK6 MAP4K5 DLC1 ACER2 TP53I11 NUMBL PTPRS PIGH HECTD3 PHC2 MACROH2A2 FAM110A AC027612.6 PCNT RP1-172N19.4 SSTR2
EFNA5 PLEKHM1 NEUROG1 SLC44A3-AS1 LZTS1 IFFO2 BMI1 EPB41L5 DLGAP3 HHAT DISP3 IGFBPL1 TCHP BCL7A FRYL LRRC37A4P TRIM62 CELSR2 MACROH2A1 LIN7A KCNN1 FRRS1L ACO2 TECPR1 CAMTA2
PLAAT1 SNX29 PALLD BTNL9 PCDH8 B3GALT6 HDAC5 FYN ELOVL2 FLNC TSPAN9 TANK HIC2 NBPF15 SNAI2 SETBP1 SUSD2 SDCBP CACNG5 SLC25A20 DLK1 TRAK1 CPLX2 TTC7B TMEM63C

Down-regulated or lower (250):
ETV4, ANKRD27, RASGRF2, TM7SF3, VEPH1, DENND1C, USP44, KAT7, FGFBP3, PTPN12, FBXO2, PODXL, ERRFI1, GLS2, TNFRSF8, APOBEC3D, MAP4K1, PPP1R3B, BICDL2, MRS2, TRIM71, SFRP1, GDPD2, PLEKHA2, CCDC80,
OVOL1, ANKRD29, RAPGEF3, ADM, N4BP3, OAS3, VSIG10L, VSIG10, CASP6, OR2A20P, DUSP5, VSNL1, TIMP4, SORD, PAQR5, RARG, TRANK1, NODAL, AXIN1, ZNF589, GNA14, LPCAT1, MYO1F, SUDS3, CRYBG2,
ATXN3, TRPC4, CYP2S1, TMEM26, NFATC2, KDM6A, FGF2, ZDHHC19, ZIC2, SLFN12, GRHL2, UBR5, JARID2, PRSS22, ELMO3, TSLIG3A, ICAM3, LRAT, OR52A1, MYH2, CLN8, HAS3, HEY2, ZNF770, C1orf116,
RELB, GALNT3, CTD-2537I9.19, BAMBI, HES3, TMT1A, PPM1J, IL23A, IDO1, FOXJ1, DIAPH2, CCDC169, DLG2, SCNN1A, GDF3, CD320, SLC27A2, TJP3, TMEM37, TNIK, SEC14L5, NLRP10, EMD, DEPTOR, CIMAP3,
ATP1A2, UGP2, BCL11A, SLC1A1, TMEM216, FRAT2, CCDC141, MTMR12, FOXD3, EDNRB, PNPLA5, ZNF813, PIM1, SPIB, FOS, RP11-455G16.1, EGFL6, VWA2, HESX1, CLDN11, ANGPT1, NANOGP8, ITGB4, EEF2KMT, FZD5,
CARD11, RP11-10O17.1, DBNDD2, IFIT2, PRKCH, RHPN1, LOC102724560, TLE2, SERPINE1, PLP1, PDCD1, CEBPZOS, GPR160, ANOS2P, TNFRSF12A, CFAP95, OCLN, ARHGAP23, AEBP2, BPTF, B3GNT7, CBR3, KDR, ZNF649, CLIC4,
FLII, DPPA3, ZNF281, CERS4, MMP25, CROCC, NLGN3, TET1, AAMP, AC016577.1, CXCL5, CNDP2, SAMHD1, GPR176, ARHGAP45, NKX1-2, STK38L, ESRP2, RP11-568K15.1, FZD7, FAM120A2P, DHRS3, NANOG, CFAP92, VAV1,
TERF1, HOOK2, RESF1, SETD4, ECSCR, ERVW-1, PPP1R1B, GOLPH3L, APOBEC3B, MACC1, MYSM1, RAB17, CLDN3, PTGES, CCN2, FAM110C, KLHDC7A, MLKL, PRICKLE1, UTF1, TLE6, A2ML1, CA4, TOR4A, LTBR,
LIN28A, SP110, FBXO27, ZNF721, DTX2, CR2, AIG1, MTARC1, GYG2, SMPDL3B, EIF2AK4, COL8A2, ENG, PHC1P1, PXN, JAK3, C1orf94, RASGRP2, PAK1, PGAP6, RASSF10, ZBTB3, SEMA3A, B3GALT1, PAN3,
ZNF761, HACD1, KRT7, PLEKHA7, KIZ, RCN3, GJA5, PLK2, KCMF1, LCN10, MBTD1, EPHX3, PCDH1, LIPA, SOX2, DPPA2, WNT8B, FHOD1, ACP5, TRIML2, GAN, ZNF398, LRATD2, TRDN, PHC1

Set: Rapid Neurogenesis Transcriptional Activation GSE60548 1
Study: GSE60548
